Organism: Homo sapiens
Source: Harmonizome dataset CM4AI KOLF21J CRISPRi Gene Perturbation Atlas
Set type: gene perturbation
Association: gene-gene perturbation associations by differential expression of gene A following perturbation of gene B
Measurement: gene expression by RNA-seq

Increased expression (267):
TMPRSS7, RUMY3, LYL1, UGT1A8, ZFP57, ENTPD2, CYP8B1, KCNE1, BSX, C7orf57, GABRR3, GBA3, APOBEC3H, ADTRP, OSGIN1, SERINC4, HHIPL2, SPRR2F, OR52A5, SLC28A2, MEIOSIN, PRDM16, PFN4, B3GNT8, MUC22,
PSG8, H3C3, SPINK14, EOMES, H2BW2, CIMAP2, CCDC170, MEOX1, TPPP2, SLC22A14, TAS2R3, HHEX, TM4SF1, COMMD7, FOXA2, SPATA31A6, CD1C, PDE6C, NKAPL, TM4SF4, IGFL2, WT1, KCNJ1, RGPD4, SPINK4,
ANKK1, COL15A1, SPINK13, CPLX4, HMX1, MYL4, OR1L6, C9orf152, CACNG1, PAX6, SLC22A13, LYVE1, PBOV1, GNAT1, HCRTR2, SP7, TRIM77, CHRNA10, LIPK, CIMIP2B, CFAP65, IRAG2, ERVW-1, ELFN2, ALDOB,
GBP3, MCHR2, ALX4, ADGRG7, ALPG, CBLIF, WDR97, LY6S, LRRC8C-DT, OOSP4A, CFAP97D2, H4C15, H3-7, SPMAP1, TEX13C, VXN, RHCG, RD3, TAF9B, RNF113B, CATSPERH, LRIT1, TMEM236, PTGDR2, LGALS7B,
TLE6, PTPRC, OAS1, NPFF, CDK5R2, CCR3, PDC, CEACAM5, OR6F1, TRIM31, HTR3B, ABCA8, PABPC1L2B, TAS1R1, C7, RAB44, ABHD1, EREG, GAGE10, LCNL1, CEBPE, CSTA, RAD51AP2, C11orf91, ADORA3,
CRYBB3, AKR1B10, TMEM132D, MYOD1, KIF4B, IL12A, ZNF479, CST4, KRT17, OR9Q1, RPA4, KRT3, NPPA, ANKRD60, CDHR4, KLHL41, PIP, GSTA1, CTSF, SH2D1A, CSF1R, MYLK2, GFY, PCDHAC1, TRIML1,
FGR, PRR35, UTS2B, ADAM2, PAGE4, CBX8, IL36R, NUPR1, IL40, SLC22A24, KLK9, ASTL, ART1, AMER2, OR6B1, OR56B1, RNASE9, CLCA1, METTL21C, LRRC31, ANXA2R, HRG, TWIST1, CGA, HOXB1,
TGM4, PADI6, ANXA1, MROH2A, CCDC87, DDX53, FAM9B, GLT6D1, ROM1, AQP1, KRTAP5-11, WSB1, WFDC8, PLAAT3, SMPDL3A, ALG14, IQSEC2, RFWD3, KLRD1, CRIP3, THAP5, DGKE, FAU, HDAC2, ASAP2,
AIMP2, CTSO, ALDH1A1, EGFL6, CES3, ZNF491, TRPS1, DRC3, BEAN1, RTL5, ADGRD1, PCP4L1, NPIPA7, DYNLT1, FBXL14, NPTX1, C11orf24, CRNKL1, WDFY3, HYAL2, ZNF835, MFAP4, UTP14A, SYNC, DGAT1,
RIOK2, RESF1, FBXL15, TAFA3, MID1, ING4, RPL26, NOM1, ADAM32, VCPKMT, ZRSR2, AP1S3, TGIF1, TCL1A, MCRS1, ARHGAP28, LRP1B, DHX36, CHKB, ZHX1, PAFAH1B2, ZFTRAF1, BIN1, SMARCE1, SLC25A46,
USP8, PCNX1, MLF1, GLS2, RPL39, MINAR1, RBM25, SPAG17, KLRB1, NRG3, MPRIP, ORC3, SMIM10L1, LMCD1, IL11RA, ZGRF1, COG4

Decreased expression (133):
- GP1BA (glycoprotein Ib platelet subunit alpha)
- GPR87 (G protein-coupled receptor 87)
- SMTNL2 (smoothelin like 2)
- RBM20 (RNA binding motif protein 20)
- ELMOD1 (ELMO domain containing 1)
- TBKBP1 (TBK1 binding protein 1)
- FCSK (fucose kinase)
- RGPD8 (RANBP2 like and GRIP domain containing 8)
- IL5RA (interleukin 5 receptor subunit alpha)
- TRIM15 (tripartite motif containing 15)
- PLIN4 (perilipin 4)
- ACSM1 (acyl-CoA synthetase medium chain family member 1)
- NPR1 (natriuretic peptide receptor 1)
- CHADL (chondroadherin like)
- FER1L6 (fer-1 like family member 6)
- APOB (apolipoprotein B)
- MOGAT3 (monoacylglycerol O-acyltransferase 3)
- SLC25A45 (solute carrier family 25 member 45)
- LRRC55 (leucine rich repeat containing 55)
- ZNF230 (zinc finger protein 230)
- ASPA (aspartoacylase)
- PCDHGA12 (protocadherin gamma subfamily A, 12)
- ARHGAP30 (Rho GTPase activating protein 30)
- CLEC14A (C-type lectin domain containing 14A)
- THRSP (thyroid hormone responsive)
- IRX3 (iroquois homeobox 3)
- AZGP1 (alpha-2-glycoprotein 1, zinc-binding)
- GRIN1 (glutamate ionotropic receptor NMDA type subunit 1)
- EFCAB9 (EF-hand calcium binding domain 9)
- SCN7A (sodium voltage-gated channel alpha subunit 7)
- HSD17B8 (hydroxysteroid 17-beta dehydrogenase 8)
- OLFML1 (olfactomedin like 1)
- GOLGA6C (golgin A6 family member C)
- NPFFR1 (neuropeptide FF receptor 1)
- CCNA1 (cyclin A1)
- CD27 (CD27 molecule)
- CXCR5 (C-X-C motif chemokine receptor 5)
- PPP1R14C (protein phosphatase 1 regulatory inhibitor subunit 14C)
- ITGA11 (integrin subunit alpha 11)
- GCNT7 (glucosaminyl (N-acetyl) transferase family member 7)
- FAM131C (family with sequence similarity 131 member C)
- ZNRF1 (zinc and ring finger 1)
- CD200R1L (CD200 receptor 1 like)
- LPAR6 (lysophosphatidic acid receptor 6)
- RMND1 (required for meiotic nuclear division 1 homolog)
- COX7A2 (cytochrome c oxidase subunit 7A2)
- PIKFYVE (phosphoinositide kinase, FYVE-type zinc finger containing)
- SLC35A2 (solute carrier family 35 member A2)
- ABI3BP (ABI family member 3 binding protein)
- LIX1L (limb and CNS expressed 1 like)
- VPS8 (VPS8 subunit of CORVET complex)
- CHRNA3 (cholinergic receptor nicotinic alpha 3 subunit)
- CWF19L1 (CWF19 like cell cycle control factor 1)
- NOXA1 (NADPH oxidase activator 1)
- RAB11FIP5 (RAB11 family interacting protein 5)
- SLC9A2 (solute carrier family 9 member A2)
- NKD1 (NKD inhibitor of Wnt signaling pathway 1)
- COMMD5 (COMM domain containing 5)
- DUSP4 (dual specificity phosphatase 4)
- PRLR (prolactin receptor)
- NUDT4B (nudix hydrolase 4B)
- ZNF671 (zinc finger protein 671)
- ST8SIA3 (ST8 alpha-N-acetyl-neuraminide alpha-2,8-sialyltransferase 3)
- KCTD16 (potassium channel tetramerization domain containing 16)
- TMEM245 (transmembrane protein 245)
- CENPX (centromere protein X)
- CA12 (carbonic anhydrase 12)
- ERICH6 (glutamate rich 6)
- SCARF1 (scavenger receptor class F member 1)
- TMC3 (transmembrane channel like 3)
- UBA3 (ubiquitin like modifier activating enzyme 3)
- CHST4 (carbohydrate sulfotransferase 4)
- TTC39B (tetratricopeptide repeat domain 39B)
- TRIM62 (tripartite motif containing 62)
- MYL11 (myosin light chain 11)
- TSSK3 (testis specific serine kinase 3)
- PHKA2 (phosphorylase kinase regulatory subunit alpha 2)
- CENATAC (centrosomal AT-AC splicing factor)
- SLC6A3 (solute carrier family 6 member 3)
- CYSRT1 (cysteine rich tail 1)
- USP19 (ubiquitin specific peptidase 19)
- GABRP (gamma-aminobutyric acid type A receptor subunit pi)
- GLIS3 (GLIS family zinc finger 3)
- RALGAPB (Ral GTPase activating protein non-catalytic subunit beta)
- LDB1 (LIM domain binding 1)
- CCDC80 (coiled-coil domain containing 80)
- TCAF1 (TRPM8 channel associated factor 1)
- LMBR1 (limb development membrane protein 1)
- MIER3 (MIER family member 3)
- CCDC172 (coiled-coil domain containing 172)
- ACTR1B (actin related protein 1B)
- ZNRD2 (zinc ribbon domain containing 2)
- SETDB1 (SET domain bifurcated histone lysine methyltransferase 1)
- STAB2 (stabilin 2)
- KLHL24 (kelch like family member 24)
- CBLB (Cbl proto-oncogene B)
- C22orf39 (chromosome 22 open reading frame 39)
- GNAI1 (G protein subunit alpha i1)
- NPHP4 (nephrocystin 4)
- PDCD5 (programmed cell death 5)
- POLA1 (DNA polymerase alpha 1, catalytic subunit)
- RPL13 (ribosomal protein L13)
- TUB (TUB bipartite transcription factor)
- NAP1L5 (nucleosome assembly protein 1 like 5)
- FAM133A (family with sequence similarity 133 member A)
- KIAA1671 (KIAA1671)
- OMD (osteomodulin)
- PDIA4 (protein disulfide isomerase family A member 4)
- GRIA4 (glutamate ionotropic receptor AMPA type subunit 4)
- RNF103 (ring finger protein 103)
- PGAP6 (post-GPI attachment to proteins 6)
- CYCS (cytochrome c, somatic)
- CATSPERG (catsper channel auxiliary subunit gamma)
- ETS2 (ETS proto-oncogene 2, transcription factor)
- SULT1C4 (sulfotransferase family 1C member 4)
- C19orf84 (chromosome 19 open reading frame 84)
- DTX4 (deltex E3 ubiquitin ligase 4)
- MAGEA4 (MAGE family member A4)
- TLN1 (talin 1)
- TIMM50 (translocase of inner mitochondrial membrane 50)
- TMEM205 (transmembrane protein 205)
- PRKAB2 (protein kinase AMP-activated non-catalytic subunit beta 2)
- HHAT (hedgehog acyltransferase)
- GCH1 (GTP cyclohydrolase 1)
- MTPN (myotrophin)
- OSBP2 (oxysterol binding protein 2)
- ATL3 (atlastin GTPase 3)
- MYCBP2 (MYC binding protein 2)
- ATP6V1B2 (ATPase H+ transporting V1 subunit B2)
- APOO (apolipoprotein O)
- KIF18B (kinesin family member 18B)
- LSM14B (LSM family member 14B)
- GALNT11 (polypeptide N-acetylgalactosaminyltransferase 11)

Gene list: RGPD6
RANBP2-like and GRIP domain containing 6.  (NCBI Entrez Gene Database, 729540)
